Organism: Homo sapiens
Source: Enrichr library LINCS L1000 Chem Pert
Set type: genes differentially expressed after treatment with a drug or compound
Resource: https://clue.io/

Up-regulated or higher (146):
- ABRAXAS2 (abraxas 2, BRISC complex subunit)
- ACKR4 (atypical chemokine receptor 4)
- ACO2 (aconitase 2)
- ADAMTS7 (ADAM metallopeptidase with thrombospondin type 1 motif 7)
- AGRN (agrin)
- AKAP8L (A-kinase anchoring protein 8 like)
- AKR1C3 (aldo-keto reductase family 1 member C3)
- ALAD (aminolevulinate dehydratase)
- ALAS1 (5'-aminolevulinate synthase 1)
- ALDH7A1 (aldehyde dehydrogenase 7 family member A1)
- ALG8 (ALG8 alpha-1,3-glucosyltransferase)
- ALMS1 (ALMS1 centrosome and basal body associated protein)
- AMZ2 (archaelysin family metallopeptidase 2)
- ANGEL2 (angel homolog 2)
- ANKRA2 (ankyrin repeat family A member 2)
- APBA1 (amyloid beta precursor protein binding family A member 1)
- APBB2 (amyloid beta precursor protein binding family B member 2)
- APOE (apolipoprotein E)
- ARFIP2 (ARF interacting protein 2)
- ARHGAP28 (Rho GTPase activating protein 28)
- ARID1A (AT-rich interaction domain 1A)
- ARL4C (ARF like GTPase 4C)
- ASPH (aspartate beta-hydroxylase)
- ATP6V0A2 (ATPase H+ transporting V0 subunit a2)
- BAP1 (BRCA1 associated deubiquitinase 1)
- BATF (basic leucine zipper ATF-like transcription factor)
- BBIP1 (BBSome interacting protein 1)
- BNIP3 (BCL2 interacting protein 3)
- BRIP1 (BRCA1 interacting DNA helicase 1)
- C6orf120 (chromosome 6 open reading frame 120)
- CA12 (carbonic anhydrase 12)
- CA5BP1 (carbonic anhydrase 5B pseudogene 1)
- CALCRL (calcitonin receptor like receptor)
- CAPN9 (calpain 9)
- CAPRIN1 (cell cycle associated protein 1)
- CCDC144A (coiled-coil domain containing 144A)
- CCL17 (C-C motif chemokine ligand 17)
- CCNA1 (cyclin A1)
- CCNA2 (cyclin A2)
- CCNF (cyclin F)
- CD3E (CD3 epsilon subunit of T-cell receptor complex)
- CD8B (CD8 subunit beta)
- CDC14B (cell division cycle 14B)
- CDKN2A (cyclin dependent kinase inhibitor 2A)
- CDS2 (CDP-diacylglycerol synthase 2)
- CEACAM3 (CEA cell adhesion molecule 3)
- CEP72 (centrosomal protein 72)
- CHMP4A (charged multivesicular body protein 4A)
- CHRDL1 (chordin like 1)
- COCH (cochlin)
- COL18A1 (collagen type XVIII alpha 1 chain)
- COL1A1 (collagen type I alpha 1 chain)
- COPS7B (COP9 signalosome subunit 7B)
- COPS8 (COP9 signalosome subunit 8)
- CREG1 (cellular repressor of E1A stimulated genes 1)
- CRH (corticotropin releasing hormone)
- CRISP1 (cysteine rich secretory protein 1)
- CTNNA1 (catenin alpha 1)
- CUL4B (cullin 4B)
- CXCL10 (C-X-C motif chemokine ligand 10)
- CXCL11 (C-X-C motif chemokine ligand 11)
- CXCL3 (C-X-C motif chemokine ligand 3)
- CXCL5 (C-X-C motif chemokine ligand 5)
- CYP2E1 (cytochrome P450 family 2 subfamily E member 1)
- DAPK1 (death associated protein kinase 1)
- DDB2 (damage specific DNA binding protein 2)
- DHRS12 (dehydrogenase/reductase 12)
- DICER1 (dicer 1, ribonuclease III)
- DNAH3 (dynein axonemal heavy chain 3)
- DNAJB1 (DnaJ heat shock protein family (Hsp40) member B1)
- DNASE1L3 (deoxyribonuclease 1L3)
- DNMT3L (DNA methyltransferase 3 like)
- DRP2 (dystrophin related protein 2)
- DSG2 (desmoglein 2)
- DST (dystonin)
- DTNA (dystrobrevin alpha)
- EDA (ectodysplasin A)
- ENPP1 (ectonucleotide pyrophosphatase/phosphodiesterase 1)
- ETAA1 (ETAA1 activator of ATR kinase)
- EXOG (exo/endonuclease G)
- F10 (coagulation factor X)
- FAM182B (family with sequence similarity 182 member B)
- FBXO24 (F-box protein 24)
- FBXO42 (F-box protein 42)
- FERMT2 (FERM domain containing kindlin 2)
- FGF8 (fibroblast growth factor 8)
- FOSL2 (FOS like 2, AP-1 transcription factor subunit)
- FRMPD1 (FERM and PDZ domain containing 1)
- FZD9 (frizzled class receptor 9)
- GADD45A (growth arrest and DNA damage inducible alpha)
- GALR2 (galanin receptor 2)
- GNAI2 (G protein subunit alpha i2)
- GUCY1B1 (guanylate cyclase 1 soluble subunit beta 1)
- GYG2 (glycogenin 2)
- HAVCR1 (hepatitis A virus cellular receptor 1)
- HBS1L (HBS1 like translational GTPase)
- HES1 (hes family bHLH transcription factor 1)
- HSPH1 (heat shock protein family H (Hsp110) member 1)
- HTR5A (5-hydroxytryptamine receptor 5A)
- IDH3A (isocitrate dehydrogenase (NAD(+)) 3 catalytic subunit alpha)
- IGFBP1 (insulin like growth factor binding protein 1)
- IGHM (immunoglobulin heavy constant mu)
- IL16 (interleukin 16)
- IL22RA1 (interleukin 22 receptor subunit alpha 1)
- IL2RB (interleukin 2 receptor subunit beta)
- IMP4 (IMP U3 small nucleolar ribonucleoprotein 4)
- INE1 (inactivation escape 1)
- INF2 (inverted formin 2)
- ISG20 (interferon stimulated exonuclease gene 20)
- ISOC1 (isochorismatase domain containing 1)
- ITGA8 (integrin subunit alpha 8)
- ITGB4 (integrin subunit beta 4)
- ITSN1 (intersectin 1)
- JMJD7 (jumonji domain containing 7)
- KAZN (kazrin, periplakin interacting protein)
- KIF18A (kinesin family member 18A)
- KLK2 (kallikrein related peptidase 2)
- KRT31 (keratin 31)
- MAP2K5 (mitogen-activated protein kinase kinase 5)
- MAP3K4 (mitogen-activated protein kinase kinase kinase 4)
- MCOLN1 (mucolipin TRP cation channel 1)
- MELK (maternal embryonic leucine zipper kinase)
- MLLT11 (MLLT11 transcription factor 7 cofactor)
- NOTCH1 (notch receptor 1)
- NRXN2 (neurexin 2)
- OAT (ornithine aminotransferase)
- P2RY14 (purinergic receptor P2Y14)
- P2RY2 (purinergic receptor P2Y2)
- PARD3 (par-3 family cell polarity regulator)
- PATJ (PATJ crumbs cell polarity complex component)
- PLS1 (plastin 1)
- POU3F2 (POU class 3 homeobox 2)
- PPIB (peptidylprolyl isomerase B)
- PROS1 (protein S)
- RADX (RPA1 related single stranded DNA binding protein, X-linked)
- RBCK1 (RANBP2-type and C3HC4-type zinc finger containing 1)
- RETREG2 (reticulophagy regulator family member 2)
- RIPOR1 (RHO family interacting cell polarization regulator 1)
- STX1A (syntaxin 1A)
- TAF7L (TATA-box binding protein associated factor 7 like)
- TCF12 (transcription factor 12)
- TGFB2 (transforming growth factor beta 2)
- TMEM97 (transmembrane protein 97)
- UBE2C (ubiquitin conjugating enzyme E2 C)
- ZNF512B (zinc finger protein 512B)
- ZNF586 (zinc finger protein 586)

Down-regulated or lower (93):
BLOC1S1 JPT2 AKR1C1 IDUA TSPAN3 FHL2 LDB3 ZBTB35 HILPDA TUBB6 GMIP DMAC2L ATP2B4 ACTR2 ERAP1 CDHR1 JMJD6 FTSJ1 ASGR1 EPHB1 CLDN7 AIMP2 CCL22 ESR2 PCLAF
BHLHE40 BIN1 COA1 DNAJC4 FOXI1 P4HA2 EHD2 WDR83OS ASMTL-AS1 AUH H2AC8 PHKB NUSAP1 ERAP2 CISD1 KIF14 DIAPH1 SLC35A1 ERLIN1 HLA-DMA RFX5 ALMS1 RPN1 CYP2A7P1 CYTH1
DTL AMACR C6orf62 EXOC3 CGGBP1 ARL3 HFE GOSR2 CASP3 GPR137 DAXX RRN3 TCERG1 RFC2 SGF29 B3GALT1 KCNK5 SMNDC1 KNG1 FGF2 HROB SH3BP5 DEGS1 AHSP ERG
AP2S1 ARHGAP25 GABRR2 METRN BCR LIPA GABRA5 ASMT PTPRK CROCC SHB BABAM2 XBP1 CEP43 PUM2 PCM1 FBXO11 STAT5B

Set: CPC006 HCC515 6H-vorinostat-10.0
